Organism: Homo sapiens
Source: DSigDB
Evidence: expression signature from Connectivity Map microarrays

Down in PC3 cells (1):
IL1B

Up in PC3 cells (9):
- DUSP1 (dual specificity phosphatase 1)
- EFNB2 (ephrin B2)
- KRT6A (keratin 6A)
- NAV2 (neuron navigator 2)
- NNMT (nicotinamide N-methyltransferase)
- PER1 (period circadian regulator 1)
- PLAT (plasminogen activator, tissue type)
- SCNN1A (sodium channel epithelial 1 subunit alpha)
- SNAI2 (snail family transcriptional repressor 2)

Compound: fluocinonide
